Organism: Homo sapiens
Source: Harmonizome dataset DeepCoverMOA Drug Mechanisms of Action
Set type: drug perturbation
Association: gene-small molecule associations by differential expression of gene following small molecule perturbation
Measurement: protein expression by mass spectrometry

High expression (100):
- C15orf40 (chromosome 15 open reading frame 40)
- FGG (fibrinogen gamma chain)
- C6orf62 (chromosome 6 open reading frame 62)
- H2AC18 (H2A clustered histone 18)
- AGAP1 (ArfGAP with GTPase domain, ankyrin repeat and PH domain 1)
- TSC22D2 (TSC22 domain family member 2)
- ASAP3 (ArfGAP with SH3 domain, ankyrin repeat and PH domain 3)
- ERCC1 (ERCC excision repair 1, endonuclease non-catalytic subunit)
- ASAP2 (ArfGAP with SH3 domain, ankyrin repeat and PH domain 2)
- HSP90AB3P (heat shock protein 90 alpha family class B member 3, pseudogene)
- VDR (vitamin D receptor)
- LRRCC1 (leucine rich repeat and coiled-coil centrosomal protein 1)
- LMO4 (LIM domain only 4)
- MARCHF7 (membrane associated ring-CH-type finger 7)
- GSE1 (Gse1 coiled-coil protein)
- ZC4H2 (zinc finger C4H2-type containing)
- ALDH1A1 (aldehyde dehydrogenase 1 family member A1)
- SYTL3 (synaptotagmin like 3)
- GRK5 (G protein-coupled receptor kinase 5)
- CENPP (centromere protein P)
- PIP (prolactin induced protein)
- TPCN1 (two pore segment channel 1)
- SYTL2 (synaptotagmin like 2)
- PIK3CD (phosphatidylinositol-4,5-bisphosphate 3-kinase catalytic subunit delta)
- ERVK3-1 (endogenous retrovirus group K3 member 1)
- GPD1 (glycerol-3-phosphate dehydrogenase 1)
- FSTL3 (follistatin like 3)
- SLC1A3 (solute carrier family 1 member 3)
- FCHO1 (FCH and mu domain containing endocytic adaptor 1)
- TMEM183BP (transmembrane protein 183B, pseudogene)
- ZNF100 (zinc finger protein 100)
- ALKBH4 (alkB homolog 4, lysine demethylase)
- THAP9 (THAP domain containing 9)
- DUSP7 (dual specificity phosphatase 7)
- CPEB3 (cytoplasmic polyadenylation element binding protein 3)
- FNIP1 (folliculin interacting protein 1)
- IFT22 (intraflagellar transport 22)
- SERPING1 (serpin family G member 1)
- RHOQ (ras homolog family member Q)
- CILP2 (cartilage intermediate layer protein 2)
- STK17A (serine/threonine kinase 17a)
- TRIM7 (tripartite motif containing 7)
- AMMECR1L (AMMECR1 like)
- PPP2R5C (protein phosphatase 2 regulatory subunit B'gamma)
- TULP3 (TUB like protein 3)
- PPP1R15B (protein phosphatase 1 regulatory subunit 15B)
- TFAP2C (transcription factor AP-2 gamma)
- MED10 (mediator complex subunit 10)
- SYNGAP1 (synaptic Ras GTPase activating protein 1)
- PDP2 (pyruvate dehydrogenase phosphatase catalytic subunit 2)
- INO80B (INO80 complex subunit B)
- AIRIM (AFG2 interacting ribosome maturation factor)
- CIAO2B (cytosolic iron-sulfur assembly component 2B)
- FN1 (fibronectin 1)
- PHF1 (PHD finger protein 1)
- ATP6V1F (ATPase H+ transporting V1 subunit F)
- ZNF92 (zinc finger protein 92)
- ARHGEF28 (Rho guanine nucleotide exchange factor 28)
- COMMD8 (COMM domain containing 8)
- CCDC57 (coiled-coil domain containing 57)
- LCP1 (lymphocyte cytosolic protein 1)
- RPL26 (ribosomal protein L26)
- PITX1 (paired like homeodomain 1)
- ERVMER34-1 (endogenous retrovirus group MER34 member 1, envelope)
- ZNF217 (zinc finger protein 217)
- DOHH (deoxyhypusine hydroxylase)
- ABRACL (ABRA C-terminal like)
- SDC1 (syndecan 1)
- RPL31 (ribosomal protein L31)
- MEX3C (mex-3 RNA binding family member C)
- ETV3 (ETS variant transcription factor 3)
- NOS1AP (nitric oxide synthase 1 adaptor protein)
- LINGO1 (leucine rich repeat and Ig domain containing 1)
- FARP2 (FERM, ARH/RhoGEF and pleckstrin domain protein 2)
- ZFP1 (ZFP1 zinc finger protein)
- ZNF440 (zinc finger protein 440)
- SGSH (N-sulfoglucosamine sulfohydrolase)
- PMS2 (PMS1 homolog 2, mismatch repair system component)
- RNF19B (ring finger protein 19B)
- KLF3 (KLF transcription factor 3)
- RAD51 (RAD51 recombinase)
- CEP112 (centrosomal protein 112)
- AURKAIP1 (aurora kinase A interacting protein 1)
- ZBTB45 (zinc finger and BTB domain containing 45)
- GPAM (glycerol-3-phosphate acyltransferase, mitochondrial)
- RNASEH2C (ribonuclease H2 subunit C)
- RBPJL (recombination signal binding protein for immunoglobulin kappa J region like)
- RMI2 (RecQ mediated genome instability 2)
- SORT1 (sortilin 1)
- SEPTIN3 (septin 3)
- KIF1B (kinesin family member 1B)
- PDE3B (phosphodiesterase 3B)
- CGNL1 (cingulin like 1)
- GATC (glutamyl-tRNA amidotransferase subunit C)
- PPP1R12B (protein phosphatase 1 regulatory subunit 12B)
- F3 (coagulation factor III, tissue factor)
- CFAP97 (cilia and flagella associated protein 97)
- ARHGEF39 (Rho guanine nucleotide exchange factor 39)
- CSNK1G3 (casein kinase 1 gamma 3)
- INVS (inversin)

Low expression (99):
- DNAH12 (dynein axonemal heavy chain 12)
- SEMG1 (semenogelin 1)
- ZNF76 (zinc finger protein 76)
- AZGP1 (alpha-2-glycoprotein 1, zinc-binding)
- CDKN1B (cyclin dependent kinase inhibitor 1B)
- FGB (fibrinogen beta chain)
- YIPF1 (Yip1 domain family member 1)
- GDF15 (growth differentiation factor 15)
- PLEKHG5 (pleckstrin homology and RhoGEF domain containing G5)
- FTL (ferritin light chain)
- DES (desmin)
- CRELD1 (CRELD disulfide isomerase 1)
- SBSN (suprabasin)
- SARAF (store-operated calcium entry associated regulatory factor)
- SLC26A6 (solute carrier family 26 member 6)
- FBXW8 (F-box and WD repeat domain containing 8)
- ZNF548 (zinc finger protein 548)
- CDKN1A (cyclin dependent kinase inhibitor 1A)
- PPIE (peptidylprolyl isomerase E)
- BCL3 (BCL3 transcription coactivator)
- USP53 (ubiquitin specific peptidase 53)
- RBX1 (ring-box 1)
- FTH1 (ferritin heavy chain 1)
- DDX46 (DEAD-box helicase 46)
- GREB1 (growth regulating estrogen receptor binding 1)
- PDIA4 (protein disulfide isomerase family A member 4)
- LRP10 (LDL receptor related protein 10)
- ADAMTS7 (ADAM metallopeptidase with thrombospondin type 1 motif 7)
- STARD4 (StAR related lipid transfer domain containing 4)
- RNF19A (ring finger protein 19A, RBR E3 ubiquitin protein ligase)
- TNNC2 (troponin C2, fast skeletal type)
- VAV1 (vav guanine nucleotide exchange factor 1)
- LTBR (lymphotoxin beta receptor)
- PIH1D1 (PIH1 domain containing 1)
- SYN2 (synapsin II)
- CHPF2 (chondroitin polymerizing factor 2)
- SEZ6L2 (seizure related 6 homolog like 2)
- NR2C1 (nuclear receptor subfamily 2 group C member 1)
- PEMT (phosphatidylethanolamine N-methyltransferase)
- MISO1 (mitochondrial inner membrane subdomain organizer 1)
- IFT70B (intraflagellar transport 70B)
- ERBB3 (erb-b2 receptor tyrosine kinase 3)
- BSDC1 (BSD domain containing 1)
- NPHP4 (nephrocystin 4)
- COA6 (cytochrome c oxidase assembly factor 6)
- PGPEP1 (pyroglutamyl-peptidase I)
- STARD5 (StAR related lipid transfer domain containing 5)
- ZSCAN5A (zinc finger and SCAN domain containing 5A)
- RASGRP2 (RAS guanyl releasing protein 2)
- MAPK7 (mitogen-activated protein kinase 7)
- RCAN1 (regulator of calcineurin 1)
- FCSK (fucose kinase)
- H1-0 (H1.0 linker histone)
- TM7SF2 (transmembrane 7 superfamily member 2)
- NFE2L1 (NFE2 like bZIP transcription factor 1)
- WHR1 (winged helix repair factor 1)
- NDRG1 (N-myc downstream regulated 1)
- CYB5B (cytochrome b5 type B)
- ABTB1 (ankyrin repeat and BTB domain containing 1)
- CEP68 (centrosomal protein 68)
- SASH1 (SAM and SH3 domain containing 1)
- BLOC1S3 (biogenesis of lysosomal organelles complex 1 subunit 3)
- B4GALNT1 (beta-1,4-N-acetyl-galactosaminyltransferase 1)
- RABEP1 (rabaptin, RAB GTPase binding effector protein 1)
- ZNF121 (zinc finger protein 121)
- CD46 (CD46 molecule)
- SNAPIN (SNAP associated protein)
- LOXL2 (lysyl oxidase like 2)
- BAG3 (BAG cochaperone 3)
- SAYSD1 (SAYSVFN motif domain containing 1)
- BORCS7 (BLOC-1 related complex subunit 7)
- ZKSCAN4 (zinc finger with KRAB and SCAN domains 4)
- RIC1 (RIC1 partner of RAB6A GEF complex)
- FAM133B (family with sequence similarity 133 member B)
- KIAA1191 (KIAA1191)
- VSIG10 (V-set and immunoglobulin domain containing 10)
- BAIAP2 (BAR/IMD domain containing adaptor protein 2)
- COMMD6 (COMM domain containing 6)
- NRBF2 (nuclear receptor binding factor 2)
- NIN (ninein)
- PSAP (prosaposin)
- EPN3 (epsin 3)
- ZNF451 (zinc finger protein 451)
- CTSV (cathepsin V)
- TMEM263 (transmembrane protein 263)
- SMAD1 (SMAD family member 1)
- PSMC1 (proteasome 26S subunit, ATPase 1)
- ABCD4 (ATP binding cassette subfamily D member 4)
- FAS (Fas cell surface death receptor)
- RCN1 (reticulocalbin 1)
- B2M (beta-2-microglobulin)
- CETN1 (centrin 1)
- SRCIN1 (SRC kinase signaling inhibitor 1)
- PPP1R2 (protein phosphatase 1 regulatory inhibitor subunit 2)
- MCOLN1 (mucolipin TRP cation channel 1)
- ELOVL6 (ELOVL fatty acid elongase 6)
- ATG12 (autophagy related 12)
- AMOT (angiomotin)
- PRPF40B (pre-mRNA processing factor 40B)

Gene set: Fevipiprant
Link: https://pubchem.ncbi.nlm.nih.gov/compound/23582412
